Gene set: PREPL
Species: Homo sapiens
Database: Harmonizome dataset CM4AI KOLF21J CRISPRi Gene Perturbation Atlas
Description: prolyl endopeptidase-like. The protein encoded by this gene belongs to the prolyl oligopeptidase subfamily of serine peptidases. Mutations in this gene have been associated with hypotonia-cystinuria syndrome, also known as the 2p21 deletion syndrome. Several alternatively spliced transcript variants encoding either the same or different isoforms have been described for this gene.[provided by RefSeq, Jan 2010] (NCBI Entrez Gene Database, 9581)
Set type: gene perturbation
Association: gene-gene perturbation associations by differential expression of gene A following perturbation of gene B
Measurement: gene expression by RNA-seq

Increased expression (223):
SLC22A14, FOXK1, MYEOV, KIF12, FPR3, MTTP, OR4M2, CRHR1, C11orf52, CPA2, F2RL2, STKLD1, KLF4, TLR5, KCNK2, MAGEB17, CMTM2, SLC1A2, DLL4, RGPD6, GOLGA6L7, RIBC1, CCDC178, TMEM31, CALR3,
PLCB4, ROBO4, TMEM121, NPIPA3, LRRC63, RHOXF2B, OR52H1, SLC6A18, TMPRSS11A, OR5P3, ARSA, MEP1B, SYCP2, HBZ, ATOH1, SIX6, BTN1A1, NRROS, ANKRD34A, SLC9C2, ABCG5, WDR55, MFAP5, SSTR5, LBP,
SULT1A3, GMNC, CPB2, DUSP10, OR10A4, SOWAHB, SPDYE11, ZNF467, SPAM1, CXCL1, ERAS, HSFX4, AVPR1B, GPX5, LTB4R2, AANAT, ACSL6, ASB9, KHDC1L, CNTN6, CNTN3, YIPF7, SELE, ADAMTSL4-AS2, NPY4R2,
CFAP157, GUCY1A1, LOC122539214, STYXL2, STING1, H2BC1, NECTIN4, DLK2, PRG4, FAM131C, PRKCH, CIMAP2, CYP3A4, OLAH, GAPDHS, TSGA10IP, TNFRSF19, CCDC13, TLE6, IL5, AWAT1, TACR2, GSC, S100B, CCR8,
FAM186A, OR2L2, SEMA3G, MIP, MYH15, ATP6AP2, DIO1, HSPB3, BTNL9, CRYBB2, KLF1, GOLGA6C, IL20RA, ABTB1, TAF7L, PSKH2, FAM209B, P2RY13, THTPA, MRLN, OR3A3, MFSD6L, SMIM22, CAV1, BMX,
FBXO39, PCDHGB5, NIM1K, CLIC5, MR1, CCL17, VWA7, MTUS2, UBXN10, ORM2, TRMT112, POU4F3, OTP, GJC1, BHLHA15, GOLGA8M, CCDC177, LY6G6C, GPR61, FOXP4, P2RX1, CATIP, SEZ6L, SLCO2B1, EPHA3,
RBM20, TPPP2, HTR1B, DMRT1, SPHKAP, PHACTR3, LHX6, SP4, TMEM215, SNTG2, ITIH4, PLA2G15, NLRP8, SLC22A7, CD34, PSD2, WFDC13, FXYD2, PODN, FGF4, NAT2, ERAP2, GPRC5A, KCNJ10, GLT6D1,
NOS2, CETP, CFAP54, SP100, TRPM8, CD8A, SLCO1C1, LGALS4, GPRC5D, ALLC, DRC3, PYY, SMIM19, MINDY4, FKBP5, ACTR1A, SLC5A8, MGST2, BNIPL, PARP16, COG3, GUCY2D, RANBP3L, REEP1, BCAT2,
RAB17, ENSA, TMED5, DCAF15, NUMB, PARP9, MRS2, MTX3, CRYBG1, CIC, LAMA3, TMEM39A, MOB3B, RXRA, ADISSP, SLBP, C6orf47, DCDC2C, DENND11, KLHL28, LDLRAP1, IBTK, STXBP5

Decreased expression (98):
COMMD7, SH2D5, MICAL2, FBXW10B, RPGRIP1, MYT1, LRRC8D, FAM24B, DNAJC5G, YES1, HTR6, NKRF, SPINK2, NANOS1, LOC124906010, BTC, C3orf52, ADRB2, MUC1, EPPIN, ZBTB41, EMCN, PPP2R5D, H4C12, ACP7,
TEX46, SMIM41, TMOD2, GPX2, FKBPL, GOT1, ANKRA2, WDR93, NPIPB7, ABHD15, SLC9A2, TLR7, PTPRE, PCDHB14, COA4, IL17D, NRIP2, NOS3, GET4, WDR4, ABHD3, PCSK1, HS3ST4, CLEC4D, INSL6,
RAB6A, CDK20, ZNF835, P2RX3, CRYGB, CHRNB2, LKAAEAR1, ZNF112, CCDC78, PTCH2, GOLGA6L10, PCDHA11, TMEM61, DPP6, ATP7B, MRPL43, TRIM21, C6orf136, WDR36, NOD1, CCDC71, LRFN1, STAG1, RAB15, PLD5,
GLMN, DMWD, SCCPDH, NAA25, TRMT10B, UFL1, PDE11A, TM6SF2, MXD1, MYOCD, RBM5, TMEM91, TBCD, HROB, UBTD2, MDH1, EEIG2, OR2A12, OTX1, SPRED2, PRKCB, OCLN, KMT5B
